# Leader Recruitment Upstream Reading GSE81802 1

Organism: Homo sapiens
Source: Enrichr library RNAseq Automatic GEO Signatures Human
Set type: genes differentially expressed between conditions of a GEO RNA-seq study

Up-regulated or higher (250):
A4GALT, ABCB4, AC010980.2, ACSM3, ACTN1, ADAMTS12, ADAP1, ADARB2, ADCY6, AKAP19, ALDH2, ALOX5, AMIGO3, ANK1, ANKRD26P3, ANKRD65, ANO5, APBB1, APELA, APLN, ARHGAP25, ARHGEF17, ARHGEF25, ARHGEF35, ARMH1,
ARRB1, ATP1B1, BCAR1, BHLHE22, BLVRB, BMP2, C1orf54, CABP1, CACNA1E, CALHM2, CALHM6, CAMSAP2, CASKIN2, CCDC198, CCND1, CCR6, CD1C, CD24, CD276, CD33, CDC42BPA, CDC42EP4, CHST3, CLIC6, COMP,
CPM, CRIM1, CRTAP, CSPG4P13, CTBP2, CTC-435M10.3, CTD-2574D22.6, CTTNBP2, CYP7B1, DACT1, DAPK1, DBN1, DBNDD1, DEPDC7, DLG3, DNMT3A, DOCK4, DSE, DUSP2, EDN1, EFNA5, EGLN3, EGR1, ELAPOR1, ELOVL6,
EMID1, EPS8, ETV5, EXTL2, FABP3, FCAMR, FCGR2A, FCGR2B, FCGR2C, FCGRT, FGD6, FTH1, FTH1P20, FZD7, GAL3ST2, GATA3, GFPT1, GIMAP5, GMPR, GPR171, GPRC5C, GPX1, GRAP2, GRM8, GRPR,
H2BW2, HAAO, HBEGF, HCFC1R1, HCK, HES4, HFE, HK3, HLA-DQB1, HLA-DRA, HLA-DRB1, HOXB3, HOXB4, HOXB7, HSPA4L, HSPA7, HSPB1, HTR6, IDH2, IFITM3, IGDCC4, IKZF2, IRF2BPL, ISYNA1, ITGB2,
ITGB8, KANK2, KAZALD1, KCNA1, LAG3, LDC1P, LHFPL3, LILRA2, LMO3, LPAR6, LRRC4C, LY86, LZTS2, MACROD2, MAP1B, MAP7D2, MARVELD1, MBOAT2, MCTP1, ME1, MGST1, MICAL2, MNX1, MOB1B, MOCS1,
MOXD1, MSC, MTTP, MYO1B, NCF1, NCKAP5, NEUROG2, NFAM1, NHSL1, NIBAN2, NOXA1, NPM2, NPR1, NUDT8, OR2A20P, OXER1, PBX3, PCBD1, PCGF2, PDCD1, PDLIM7, PDZD2, PIGR, PIK3R3, PILRA,
PIR, PLD4, PLEKHH3, PLEKHO1, PLXNC1, PPIC, PPP3CA, PRR18, PRRT1, PTGS1, PTK2, QPRT, RAB20, RAB42, RAB4B-EGLN2, RBPMS2, RGS10, RHOU, RILP, RIN3, RNF43, RP11-162P23.2, RP11-326A19.5, RP11-366M4.8, RP11-382A20.3,
RTKN, RTN4, RYK, SAMD5, SARDH, SASH1, SELENON, SEMA4C, SERINC2, SH2D4A, SHISA8, SLC12A8, SLC37A2, SLC67A1, SLC6A4, SLC9A3, SLCO2B1, SPON2, SPRED1, SPRY2, SRC, SRGAP2, STARD13, SUSD3, SV2A,
SYCP2L, SYNJ2, TBX15, TCL1A, TCN2, TGFB1I1, THEMIS, TMCC3, TMEM132A, TMEM200A, TMEM37, TNFRSF11A, TNFSF11, TNFSF12, TNFSF13B, TPM2, TRAC, TRIM8, TRPS1, UGT2B17, UGT2B7, VWA1, WNT11, YES1, ZCCHC14

Down-regulated or lower (249):
RANBP2, IGHJ2, CLPTM1L, MAP4K4, IGLV1-51, PXK, SH3BP5, DENND5B, IGKV1-16, IGLV2-11, LRRC8C, SERPINB6, SRPRA, IGLV1-50, SUB1, SEMA4A, IGHJ1, RAB31, DENND1B, ADD2, CPNE5, INPP5F, IGHV4-59, BCOR, POC1B-GALNT4,
DERL3, IGHV1-67, HSPA5, IGHV3-60, WFS1, TIAM2, ZSCAN2, IGHV3-23, ACVR1, SLC2A3P1, IGLV2-5, TNFRSF10A, CLINT1, CITED2, IGLJ2, IGHJ4, IGHM, SLC41A1, F5, IGKV1-5, KLHL6, ARHGAP32, TTC41P, RP11-438J1.1, CTC-756D1.1,
ADAM19, IGHV1-69, REXO2, COL2A1, ANKRD20A10P, TERT, CRAMP1, HNRNPA1P50, PIM1, HSP90B1, FAM107B, GNL3L, PTHLH, GPRIN3, IGHV3-75, AHNAK, RP11-554D14.4, MUC22, LY75-CD302, IGLV3-21, VAV3, IGLV2-14, ANKMY2, IGHV2-70, IGHV3-72,
NFATC2, HEATR5A, SKIL, IGHV1-18, CNOT6L, LAX1, DSTYK, TXNDC11, IGHV3-11, ADAMTS17, STIM2, CLIC5, IGKV2OR22-4, ARHGAP42, RP11-212D19.4, IGLV3-19, IGHV4-28, RP11-142C4.5, NSF, MUC16, RP5-1022E24.6, BEX5, CTD-2207O23.3, ATP2A3, IGHV3-62,
C17orf58, KIF26B, EDEM3, DNAH5, SEL1L3, MYL9, IGLC2, IGKV2-18, FLOT2, ANKRD36BP2, MATCAP2, PDGFD, PPP1R27, TMEM184B, SEL1L, CHMP7, RP11-359E7.3, MED13L, H2AC19, LRIG1, HPGD, IGKV1D-39, TNFRSF9, APLP2, IGHG4,
IGLV4-60, TGFBR2, NPNT, LL22NC03-88E1.18, SEC23B, IGLV1-40, IGKV1-13, AQP3, HYOU1, IGHV3-38, AL021546.6, IGHA2, CRACD, TRIB1, STX11, AC127070.1, JUN, ZNF704, IGLC7, IGLV1-62, IGLV4-69, IGKJ2, SELL, IGHV5-78, SCNN1B,
TECPR2, ATP8B2, RPL21P75, FAM53A, PLAGL2, MUC4, UTP20, MTND4P23, TSPAN13, TSHZ2, SH2B2, TNFSF8, ECE1, H2BC12, ZDHHC23, DYNC2H1, IGLV1-44, IGHV1OR15-9, PVRIG2P, IGHV3OR16-8, H2BC12L, EPB41, SELP, IGKV1D-13, DNAJC3,
BCORP1, AC136616.2, IGKV1-12, DHRS13, H2AC6, AL109923.1, IGKV1-6, SNHG33, H4C8, BCL2L1, IGHV2-5, BZW2, SGK1, CH17-60O17.5, IGHV3OR16-15, NKX6-3, CBARP, CH17-60O17.7, MPHOSPH6, GRAMD1C, HECA, GMPPB, PLEKHG1, ANKEF1, USP17L11,
TAS1R1, GLB1L2, BRPF3, NUGGC, CFAP54, RASGRP1, IGHEP1, IGHV3OR16-16, KCNA3, MTMR6, KIF3B, NUAK2, IGHV4-4, LPIN1, IGKV1-33, RP11-693N9.2, MYO1F, IGKV1-39, ANKRD26P1, IGHV3-7, IGHV3-33, CR1L, LRRC37A16P, ATP4B, RUNX2,
MAN1A2, CCL22, FNBP1L, RP11-294C11.2, E2F2, IGHV3-30, IGHV3OR16-13, IGHV1-24, IGHV3-53, BMP2K, CSF2RB, IGKV2-26, IGHV3-41, H1-2, ARID5B, ITGA3, IGHV1-68, PNP, DPF3, RAB29, COLGALT2, IGLV3-1, PFKFB2, TPO

Study: GSE81802
